Organism: Homo sapiens
Source: Enrichr library LINCS L1000 Chem Pert Consensus Sigs
Set type: genes differentially expressed after treatment with a drug or compound
Resource: https://maayanlab.cloud/sigcom-lincs/#/Download

Up-regulated or higher (245):
ABCA8, ABLIM1, ABR, ACVR1B, ADAM10, ADAMDEC1, ADH1B, ADH1C, ADRA2A, AGTR1, AIM2, AKR1B10, AMACR, AOX1, APOL6, ASPN, AZGP1, BCL6, BHMT2, BSG, C1QA, C1QTNF3, C1RL, C3AR1, C5AR1,
C6, CA12, CALCRL, CALD1, CAMK2N1, CCL11, CCL19, CCL8, CCR1, CCR2, CCR5, CD14, CD27, CD36, CD59, CDC20, CDC25B, CFB, CLCA1, CLCA2, CLEC2B, CLIC2, CLIC4, CLIP1, CLU,
CNR1, COX5B, CPS1, CST1, CTSC, CTSK, CXCL10, CXCL11, CXCL12, CXCL13, CXCL14, CXCL9, CYBB, CYP1A2, CYTIP, DIPK1A, DLD, DMXL2, DNAJA3, DNAJB9, DNAJC12, DNASE1L3, DPYD, DSP, DST,
EDEM3, EFHD1, EIF1AY, EPB41L3, EPHB4, ESR1, EVI2A, F12, FABP4, FAP, FBN1, FCGR2C, FGF13, FGL2, FKBP5, FN1, FPR3, FYB1, GASK1B, GBP1, GBP2, GCH1, GIMAP4, GIMAP6, GLUL,
GLYAT, GNAS, GREM1, GRIA2, GUCY1A1, GZMA, HMGCS2, HNMT, HOXB2, HOXB6, HTR2B, IFI27, IFI44L, IFI6, IFNGR1, IFRD2, IKZF1, IL13RA2, IL32, IMPA2, IRAK3, IRF8, IRS2, ISOC1, ITPRID2,
JCHAIN, KBTBD11, KDM5D, KLF4, KLF9, KLRB1, KRT6A, LCK, LIMA1, LMO3, LUM, LXN, LY96, MAF, MAFB, MAN1A1, MAOA, MAP7, MARCKS, MCL1, MCOLN1, MCTP1, MFAP5, MOXD1, MS4A1,
MS4A4A, MS4A6A, NAT2, NCK1, NDUFB5, NEBL, NFASC, NMD3, NNMT, NNT, NPL, NPY1R, NRIP1, NUAK1, P2RY13, PALLD, PCK1, PCLAF, PCSK1, PDIA3, PIK3CA, PLA2G2A, PLEKHF2, PLN, PLSCR4,
PNMA2, POSTN, POU2AF1, PPA1, PPFIBP2, PRDX2, PRKACB, PRKAR2B, PSMB9, PTGER4, PTPRD, PTPRN2, PTPRO, RAD23B, RCAN2, RETREG1, RGS4, RHOB, RHOH, RIN2, RIPOR2, RNASE6, RNF146, RNF167, S100A14,
S100A9, SAMSN1, SCARB2, SCD5, SEL1L3, SELENOP, SERPINA3, SERPINI1, SGPP1, SLC16A1, SLC1A1, SLC39A8, SLCO2B1, SMPDL3A, SPINK2, STAP1, STX1A, SUGCT, TDO2, TFEC, TFPI, THBS1, THBS2, THEMIS2, TKT,
TLR1, TLR4, TM2D3, TMEM140, TMEM158, TMEM176A, TMEM176B, TMT1A, TNFRSF17, TNFSF10, TPD52, TPD52L1, TRIM22, TRPS1, TXNDC9, UGT2B15, UGT2B28, UNC50, ZNF586, ZNF91

Down-regulated or lower (245):
ACAD8, ACTA1, ADD3, ADGRG2, ADGRL2, AFP, AGR2, AHDC1, AHSG, ALDH3B1, ANXA3, ARG2, ARMCX2, ARMCX6, ATF3, BCAM, BCAT1, BDNF, BHLHE41, BIK, BIN1, BZW2, CADM1, CAPN3, CCL20,
CD200, CD7, CDH1, CHAC1, CHEK1, CHMP4A, CHMP6, CITED1, CKM, CLCC1, CLDN1, CLDN5, CLEC11A, COCH, CREB3L2, CRIP1, CRISP3, CRISPLD2, CSGALNACT1, CSRP2, CTH, CXCL2, CXCL3, CXCL5, CXCL8,
CYBA, CYP4B1, CYP51A1, DBF4, DDAH1, DDX10, DLK1, DRC9, DYNC2H1, EEF1D, ELN, EMILIN1, EMP2, EYA2, F2RL1, FABP6, FAM171A1, FBXO11, FER, FGFR3, FHOD3, FKBP9, FLG, FOLR1, FOSB,
FOXJ1, FST, FXYD5, G0S2, GATA6, GDF15, GINS3, GLA, GLB1L2, GLS, GMPR, GNPTAB, GPC3, GPX7, GRB14, GREB1, GSDME, GSTP1, GYG1, GYG2, HBZ, HMGN3, HOMER1, HSPA8, ICAM1,
ID4, IFRD1, IL17B, ITM2A, JADE3, JMJD7, JUNB, KAZN, KCNK3, KDELR3, KDM6A, KLHL23, KLHL41, KLK10, KLK11, KLK6, KRT13, KRT15, KRT19, LBH, LCN2, LGALS1, LGALS3, LGR5, LSAMP,
LYPD1, MAGED2, MAMLD1, MAP9, MAPK1IP1L, MATN2, MDK, MEIS2, MID1, MLF1, MMP10, MNS1, MRE11, MSLN, MUC16, MXRA7, MYBPC1, MYO5C, MYOZ1, MYRF, NCAPD3, NDNF, NEFH, NES, NFKBIB,
NID2, NKG7, NKX2-1, NPR1, NPY, NR0B1, NR3C1, NR4A2, NSDHL, NSG1, NXN, OGFRL1, P3H2, PEG10, PENK, PHLDA1, PIGA, PIR, PKP2, PLLP, PPP1R15A, PRG2, PRPF6, PSPH, PTGES,
PTGS2, PTN, PTP4A3, PUDP, PUF60, PVALB, RADX, RBP1, RDH11, RLN1, RRAD, RRAGD, RYR1, S100A11, SC5D, SELE, SHCBP1, SIK1, SIM2, SLC19A2, SLC27A3, SLC35E3, SLC39A4, SLC6A14, SLC7A11,
SMC1A, SMYD3, SNAPC1, SNRPB, SPA17, SRC, SRPRA, SSPN, STAR, STC1, STC2, STEAP1, STXBP6, TASP1, TCIRG1, TESK2, TFPI2, TIMP2, TMEM231, TMEM243, TMSB15A, TNFAIP3, TNNC1, TNNC2, TNNI2,
TNS1, TPM3, TPPP3, TPSAB1, TPSB2, TRAPPC2L, TRIM24, TSPYL5, TTC12, TUBA1A, UGCG, USP11, USP13, UST, VEGFA, VPREB1, WFDC2, ZBED2, ZBTB18, ZNF331

Gene list: Chlorotrianisene
